Organism: Homo sapiens
Source: Enrichr library Disease Perturbations from GEO
Set type: genes differentially expressed in disease samples or models against controls
Resource: http://www.ncbi.nlm.nih.gov/geo/

Up-regulated or higher (286):
AARS1, ABCA2, ABCA8, ACOT8, ACSL3, ACTA2, ACTN4, ADIPOR2, ADORA1, AGRN, AGT, AHNAK, ALDH2, ALDH7A1, ALDH9A1, ANP32A, ANP32B, APBA2, APLP1, APOD, APOE, ARF4, ARL2, ARNT2, ASAH1,
ATP1A2, ATP1A3, ATP5F1D, ATP5ME, BAIAP3, BAZ2B, BCAS1, BIN1, BLCAP, BNIP3, BSG, CABP1, CANX, CAPZB, CARM1, CASC3, CCL19, CCN2, CD9, CDA, CDK2AP1, CDKN1A, CDKN1C, CEBPD, CFAP410,
CKB, CLDND1, CLIC4, CLK1, CNP, COL9A3, COLGALT2, COPG2IT1, CRIP2, CRYAB, CSPG5, CSRP1, CTSH, CTTN, CUL9, DAPK2, DCAF1, DDR1, DEFA3, DGKZ, DLX4, DNM2, DPYSL3, DSCR4, DUSP6,
DUT, DYNLT3, ECH1, EEF1D, EFHD1, EIF4EBP1, EIF4G2, ELAVL4, ELOB, EMD, ENPP2, FAM107A, FAM171A1, FASTK, FBXO9, FEZ1, FGF1, FGFR3, FKBP2, FNBP1, FOLH1B, FOLR3, FOXO4, FRYL, FXYD1,
GAB2, GATM, GDI1, GFAP, GIPC1, GLUL, GPM6B, GPR37, GPRC5B, GPX4, GRIN1, GSN, H2BC15, H3-3B, H3P6, HADHB, HBA1, HBB, HCN2, HCP5, HIP1R, HLA-A, HLA-C, HLA-DPA1, HLA-DRB3,
HMGN2, HNRNPH3, HNRNPK, HPRT1, HSPA2, HTRA1, ID2, ID2B, ITM2A, ITPKB, JUNB, JUND, KBTBD11, KCNJ4, KIR3DL2, KLC1, KLK6, KTN1, LAMP1, LAMP2, LARP1, LGALS1, LIPF, LOC100294145, LRIG1,
LRRC37A3, LZTS3, MADCAM1, MAG, MAL, MAP7, MAPK8IP1, MAPRE3, MARCKSL1, MBP, MCF2L, MIF, MLC1, MSN, MT1A, MT1B, MT1E, MT1F, MT1G, MT1H, MT1M, MT1X, MT2A, MT3, MTSS2,
MYO10, MYRF, NDRG1, NEFH, NNAT, NPC2, NPIPB3, NPTX2, NPTXR, NUDC, OLIG2, PCP4, PCSK1, PDE8A, PDZK1IP1, PFKP, PHLPP1, PHYHIP, PICALM, PIP4K2A, PIP4K2B, PLAAT3, PLEC, PLLP, PLP1,
PLTP, PMP22, POGZ, POLR2I, PRDX6, PRKAR1B, PSAP, PSD, PSMB1, PTGDS, PTMA, PTOV1, PTP4A2, PTPRK, PYGB, QDPR, QKI, R3HDM2, RAD21, RAMP1, RANGAP1, REM1, RNASE1, RPL13, RPL19,
RPL27A, RPL32, RPS27, RPS27A, RPS6, S100A8, S100B, SCN1B, SDC3, SEC14L5, SELENBP1, SELENOP, SEMA3B, SEMG2, SEPTIN2, SEPTIN4, SNCG, SOX10, SPARCL1, SPOCK2, SRGN, STOM, SUN2, SV2A, SYPL1,
TAGLN, TALDO1, TASOR, TAX1BP1, TAX1BP3, TBCB, TERF2IP, TEX261, TF, TGM2, TIPARP, TJP2, TLN1, TMEM123, TMT1A, TNFRSF1A, TPD52L2, TRIM2, TSC22D4, TTLL12, TUBA1B, TUBA3D, TXNIP, U2AF1, UBA1,
UBE2G2, USP11, USP32P1, USP33, UTF1, VGF, VIM, XIST, ZBTB16, ZCCHC24, ZNF146

Down-regulated or lower (314):
ABCB8, ACTB, ACTG1, ACTR2, ADGRB1, ADGRE1, ADGRE2, ADGRE5, AGAP1, AMPH, ANK2, ANKRD46, AP1S1, AP2M1, APOC3, ARF3, ARHGEF9, ARPP19, ATP1A1, ATP1B1, ATP1B3, ATP2A2, ATP2B2, ATP5F1A, ATP6V0D1,
ATP6V1A, ATP6V1E1, ATP6V1G1, ATP6V1G2, B2M, BTBD3, C14orf132, CA11, CACNB2, CALM1, CALM2, CALM3, CAMKK2, CAP2, CARTPT, CCIN, CCK, CCNI, CD200, CD74, CHI3L1, CHN1, CHRM3, CHRNA5, CIRBP,
CNKSR2, CNN3, CNTNAP2, COX4I1, COX6A1P2, COX7A2, COX7C, CRELD1, CRMP1, CTAG1A, CX3CR1, CYFIP1, CYFIP2, CYP11B2, DCHS1, DCTN1, DDN, DDX17, DDX3Y, DLG4, DLGAP4, DNAJA1, DNM1, DPEP1, DRD4,
DYNLL1, EEF1A1, EEF2, EIF3CL, EIF3F, EIF4A2, EIF4B, ELAVL2, ELK1, ELOC, ENC1, ENO2, ENPP4, EPHA4, EPS15, FABP7, FKBP1A, FOXG1, FSCN1, FSTL3, FTL, GABARAPL1, GABRB3, GABRG2, GAD1,
GAGE8, GAP43, GAPDH, GGCT, GHITM, GLRB, GLUD1, GLUD2, GNAS, GNB1, GPM6A, GPR3, GPRIN2, GRIA2, GRIN2A, GRINA, GRM4, GTF2F1, GTPBP6, HINT1, HLA-DRA, HLF, HNRNPCL1, HOPX, HSP90AB1,
HSPA1B, HSPA8, HSPB1, IDI1, IFIT1, IFIT3, IFITM1, IPCEF1, ISCU, ISG15, ITM2B, ITPR1, KCTD2, KIF3C, KIF5C, KLHDC3, KRT4, KRT85, LALBA, LANCL1, LCE2B, LDHA, LDHB, LGMN, LMO3,
LMO4, LOC145678, LOC613037, LRRTM2, LYZL6, MACF1, MACIR, MADD, MAP1B, MAP2K1, MAPRE2, MDH1, MED8, MEF2A, MEF2C, MGST3, MLF2, MLLT11, MX1, NCALD, NDUFAB1, NDUFS3, NDUFS4, NELL2, NEUROG3,
NISCH, NKG7, NMNAT2, NOS1AP, NPM1, NPTN, NPY4R, NREP, NRGN, NRXN1, NSF, NUDT3, OAZ1, OLFM1, OR7E24, PAK1, PCBP2, PCMT1, PDHX, PFKM, PFN2, PGAM1, PGAP4, PGK1, PI4KAP2,
PITPNA, PKIG, PKLR, PLCB1, PLD3, PLPP3, PLPPR4, PPIB, PPP2R1A, PRDX3, PREPL, PRG2, PRKACB, PRKAR1A, PRKCB, PRKCZ, PRM1, PSG7, PSMC1, PSPH, PTGES3, R3HDM1, RAB1A, RAB6B, RAN,
RAP1GAP, RAPGEF2, RCAN2, REEP5, RFX2, RGS4, RGS7, RND1, ROR2, RPL10A, RPL15, RPL17, RPL22, RPL31, RPL36A, RPL39, RPL41, RPL7, RPL9, RPLP0, RPS18, RPS19, RPS2, RPS3A, RPS4Y1,
RPS5, RPSA2, RTN1, RTN4, RUNDC3A, SARS1, SATB1, SCRN1, SERINC1, SERPINA3, SERPIND1, SERPINE2, SERPINF1, SERPING1, SERPINI1, SH2D2A, SHC3, SKP1, SLC17A7, SLC25A6, SLIT1, SMARCA2, SMS, SNAP25, SNX3,
SRGAP3, STMN2, SUMO2, SUMO3, SYN1, SYN2, SYT1, TFF1, TGFBRAP1, TH, THY1, TOMM20, TPI1, TPPP, TRIO, TSPOAP1, TSPYL2, TUBA1A, TUBB2B, TUBB3, UBB, UBC, UBE2C, UBE2L3, UBE2M,
UBE3B, UCHL1, UQCR11, VAMP2, VDAC1, VSNL1, WASF1, WSB2, YJU2, YWHAE, YWHAH, YWHAZ, ZG16, ZMYND10

Gene set: Senescence C0001792 human GSE1572 sample 408
Study: GSE1572
